Organism: Homo sapiens
Source: Enrichr library LINCS L1000 Chem Pert
Set type: genes differentially expressed after treatment with a drug or compound
Resource: https://clue.io/

Up-regulated or higher (78):
- CXCL14 (C-X-C motif chemokine ligand 14)
- HNRNPH1 (heterogeneous nuclear ribonucleoprotein H1)
- TPM1 (tropomyosin 1)
- PPP1R13L (protein phosphatase 1 regulatory subunit 13 like)
- SNAI2 (snail family transcriptional repressor 2)
- UAP1 (UDP-N-acetylglucosamine pyrophosphorylase 1)
- BMP2 (bone morphogenetic protein 2)
- IFRD1 (interferon related developmental regulator 1)
- RAB11FIP1 (RAB11 family interacting protein 1)
- PODXL (podocalyxin like)
- KLF4 (KLF transcription factor 4)
- NMU (neuromedin U)
- MT1E (metallothionein 1E)
- MMP9 (matrix metallopeptidase 9)
- CRIM1 (cysteine rich transmembrane BMP regulator 1)
- DYRK3 (dual specificity tyrosine phosphorylation regulated kinase 3)
- RGS2 (regulator of G protein signaling 2)
- KLK10 (kallikrein related peptidase 10)
- INSM1 (INSM transcriptional repressor 1)
- ZNF274 (zinc finger protein 274)
- ACKR3 (atypical chemokine receptor 3)
- H1-2 (H1.2 linker histone, cluster member)
- DLX2 (distal-less homeobox 2)
- FHL2 (four and a half LIM domains 2)
- ZNF652 (zinc finger protein 652)
- STX3 (syntaxin 3)
- CCN1 (cellular communication network factor 1)
- MAFF (MAF bZIP transcription factor F)
- SLC30A1 (solute carrier family 30 member 1)
- CCT2 (chaperonin containing TCP1 subunit 2)
- MT1H (metallothionein 1H)
- H2BC7 (H2B clustered histone 7)
- HMOX1 (heme oxygenase 1)
- FOSL1 (FOS like 1, AP-1 transcription factor subunit)
- SCD5 (stearoyl-CoA desaturase 5)
- NUPR1 (nuclear protein 1, transcriptional regulator)
- FGFR2 (fibroblast growth factor receptor 2)
- SLC39A8 (solute carrier family 39 member 8)
- CAV1 (caveolin 1)
- H2BC6 (H2B clustered histone 6)
- YRDC (yrdC N6-threonylcarbamoyltransferase domain containing)
- HSPB8 (heat shock protein family B (small) member 8)
- GADD45A (growth arrest and DNA damage inducible alpha)
- FCMR (Fc mu receptor)
- H2BC12L (H2B clustered histone 12 like)
- CDC25A (cell division cycle 25A)
- SIK1 (salt inducible kinase 1)
- H2BC9 (H2B clustered histone 9)
- H2AC6 (H2A clustered histone 6)
- MT1HL1 (metallothionein 1H like 1)
- H2BC12 (H2B clustered histone 12)
- INHBB (inhibin subunit beta B)
- CFD (complement factor D)
- MMP7 (matrix metallopeptidase 7)
- PPP1R15A (protein phosphatase 1 regulatory subunit 15A)
- HBB (hemoglobin subunit beta)
- GLUL (glutamate-ammonia ligase)
- ADRB2 (adrenoceptor beta 2)
- SDC2 (syndecan 2)
- H4C8 (H4 clustered histone 8)
- ZW10 (zw10 kinetochore protein)
- PMAIP1 (phorbol-12-myristate-13-acetate-induced protein 1)
- RBP4 (retinol binding protein 4)
- EGR1 (early growth response 1)
- GAS6 (growth arrest specific 6)
- MFAP3L (microfibril associated protein 3 like)
- REXO2 (RNA exonuclease 2)
- PICALM (phosphatidylinositol binding clathrin assembly protein)
- LOC100286895 (cell division cycle 27 homolog pseudogene)
- H2BC5 (H2B clustered histone 5)
- ZNHIT6 (zinc finger HIT-type containing 6)
- ARL4A (ARF like GTPase 4A)
- FOSB (FosB proto-oncogene, AP-1 transcription factor subunit)
- ATF3 (activating transcription factor 3)
- ACTG2 (actin gamma 2, smooth muscle)
- CSRP2 (cysteine and glycine rich protein 2)
- FHL1 (four and a half LIM domains 1)
- MFAP5 (microfibril associated protein 5)

Down-regulated or lower (78):
ABAT AKR1B10 AKR1C2 AKR1C3 ALDH1A1 ASPH B4GALT5 BEX1 CAMK2N1 CCL5 CCNF CD58 CDC25B CDK1 CES1 CLMN COL3A1 COL5A2 CYFIP2 DDIT4 DNAJB1 DPYSL3 EGFL6 ERBB3 ETV1
FXYD3 GLRX GNAS GPD1L HLA-DPB1 HSPA1A IFI44L KCNMA1 KLHL9 LAMA4 LAMB1 LGALS1 LGALS3BP MAGED1 MARCKS MELK MFAP2 MLLT11 NDRG3 NIPSNAP1 NREP PCOLCE PGM1 PLAT PLIN2
PPIC PRDX2 RHOBTB1 RPN2 SCAND1 SCUBE2 SERPINA3 SFRP1 SLC16A3 SLC16A4 SLC24A3 SLC26A2 SLC2A10 SOX11 SPARC SPTSSA SRGN STAT1 SVIL TM4SF1 TOP2A TP53 UBE2A UBE2C VCAN
WNT5A WWTR1 ZCCHC24

Gene set: LJP009 A375 24H-ON-01910-10
